Organism: Homo sapiens
Source: Harmonizome dataset Tahoe Therapeutics Tahoe 100M Perturbation Atlas
Set type: drug perturbation
Association: gene-drug perturbation associations by differential expression of gene following drug perturbation
Measurement: gene expression by RNA-seq

Increased expression (100):
CEMIP, ANKRD36C, ASPH, THSD4, ITGB6, ACSS2, FTH1, CATSPERB, OSMR, KDM7A, SLC7A2, LPP, YPEL2, TNIK, LRBA, MDM2, HMGCS1, CD24, TRPS1, HUWE1, TENM2, GRB10, SRCIN1, SEMA3C, SLC22A23,
TOM1L1, ERBB2, MBNL2, IL1RAPL2, KIAA1217, CEP250, VAV3, GBE1, EEF2, LIMCH1, EGFR, FASN, ASCC3, TOP6BL, VPS13C, PIAS2, ITGA2, CCNL1, FNDC3A, PLK2, DUSP16, DTNA, AHR, SAMD5, EPPK1,
RALGAPA2, NAMPT, CXCL8, ELOVL5, KLF7, PHLDB2, ABHD17C, USP53, TC2N, AMPD3, SET, PTPN11, PRELID2, ZBTB20, HS6ST3, CLMN, TNFAIP8, SHROOM3, FNDC3B, INSR, UBA6, FRMD6, MYO1B, RAB22A, TMEM45B,
RUNX2, CFB, RREB1, SOS2, TMC5, ARID5B, ARHGEF38, PTEN, ICAM1, MICAL2, ITPR3, MTSS1, HSPA8, ADGRG6, ZNF292, GALNT18, RPS2, METTL15, EEF1A1, FAM13A, BNIP3L, RPS6KA3, LCOR, GSK3B, MYO10

Decreased expression (100):
- RPL19 (ribosomal protein L19)
- RPL23 (ribosomal protein L23)
- GAPDH (glyceraldehyde-3-phosphate dehydrogenase)
- PTMA (prothymosin alpha)
- YWHAB (tyrosine 3-monooxygenase/tryptophan 5-monooxygenase activation protein beta)
- CDK12 (cyclin dependent kinase 12)
- MT2A (metallothionein 2A)
- HSP90AA1 (heat shock protein 90 alpha family class A member 1)
- TPT1 (tumor protein, translationally-controlled 1)
- TMSB10 (thymosin beta 10)
- RPS3 (ribosomal protein S3)
- ACTG1 (actin gamma 1)
- RPL35A (ribosomal protein L35a)
- RPL12 (ribosomal protein L12)
- RPS19 (ribosomal protein S19)
- CALM1 (calmodulin 1)
- LASP1 (LIM and SH3 protein 1)
- HSPA5 (heat shock protein family A (Hsp70) member 5)
- RPS6 (ribosomal protein S6)
- FBXL20 (F-box and leucine rich repeat protein 20)
- RPLP1 (ribosomal protein lateral stalk subunit P1)
- RPS29 (ribosomal protein S29)
- MYL12B (myosin light chain 12B)
- PRRC2C (proline rich coiled-coil 2C)
- NUCKS1 (nuclear casein kinase and cyclin dependent kinase substrate 1)
- S100A9 (S100 calcium binding protein A9)
- B2M (beta-2-microglobulin)
- IFI6 (interferon alpha inducible protein 6)
- PFDN4 (prefoldin subunit 4)
- RPS8 (ribosomal protein S8)
- LMNA (lamin A/C)
- RPS24 (ribosomal protein S24)
- RPL8 (ribosomal protein L8)
- RPL37A (ribosomal protein L37a)
- GRB7 (growth factor receptor bound protein 7)
- RPL31 (ribosomal protein L31)
- S100A8 (S100 calcium binding protein A8)
- RPL34 (ribosomal protein L34)
- RPL37 (ribosomal protein L37)
- SLC38A1 (solute carrier family 38 member 1)
- PPP6R3 (protein phosphatase 6 regulatory subunit 3)
- CCNI (cyclin I)
- PSMB3 (proteasome 20S subunit beta 3)
- GNAS (GNAS complex locus)
- HNRNPA2B1 (heterogeneous nuclear ribonucleoprotein A2/B1)
- CHCHD2 (coiled-coil-helix-coiled-coil-helix domain containing 2)
- WSB1 (WD repeat and SOCS box containing 1)
- HLA-B (major histocompatibility complex, class I, B)
- HSP90B1 (heat shock protein 90 beta family member 1)
- TMSB4X (thymosin beta 4 X-linked)
- PSMD3 (proteasome 26S subunit, non-ATPase 3)
- MYL12A (myosin light chain 12A)
- RPL35 (ribosomal protein L35)
- RPS13 (ribosomal protein S13)
- RPL7A (ribosomal protein L7a)
- LUC7L3 (LUC7 like 3 pre-mRNA splicing factor)
- ENO1 (enolase 1)
- LOC102724023 (glutamine amidotransferase class 1 domain containing 3B)
- DYNLRB1 (dynein light chain roadblock-type 1)
- HLA-C (major histocompatibility complex, class I, C)
- PABPC1 (poly(A) binding protein cytoplasmic 1)
- RPLP0 (ribosomal protein lateral stalk subunit P0)
- RRBP1 (ribosome binding protein 1)
- RPL32 (ribosomal protein L32)
- FTL (ferritin light chain)
- UQCRB (ubiquinol-cytochrome c reductase binding protein)
- RPL9 (ribosomal protein L9)
- AHNAK (AHNAK nucleoprotein)
- MCL1 (MCL1 apoptosis regulator, BCL2 family member)
- RPL36 (ribosomal protein L36)
- STAU1 (staufen double-stranded RNA binding protein 1)
- RPL5 (ribosomal protein L5)
- ARID4B (AT-rich interaction domain 4B)
- VCP (valosin containing protein)
- PRRC2B (proline rich coiled-coil 2B)
- EIF5B (eukaryotic translation initiation factor 5B)
- MDK (midkine)
- RPL30 (ribosomal protein L30)
- EIF1 (eukaryotic translation initiation factor 1)
- MLLT6 (MLLT6, PHD finger containing)
- UBC (ubiquitin C)
- RPL27A (ribosomal protein L27a)
- MTDH (metadherin)
- RPS27A (ribosomal protein S27a)
- RPL26 (ribosomal protein L26)
- RPS16 (ribosomal protein S16)
- RPS17 (ribosomal protein S17)
- FAU (FAU ubiquitin like and ribosomal protein S30 fusion)
- MIEN1 (migration and invasion enhancer 1)
- TRMT112 (tRNA methyltransferase activator subunit 11-2)
- S100A14 (S100 calcium binding protein A14)
- HMGB1 (high mobility group box 1)
- RPS21 (ribosomal protein S21)
- RPS15 (ribosomal protein S15)
- SERF2 (small EDRK-rich factor 2)
- RPS14 (ribosomal protein S14)
- TRPC4AP (transient receptor potential cation channel subfamily C member 4 associated protein)
- RAB7A (RAB7A, member RAS oncogene family)
- RPL28 (ribosomal protein L28)
- HNRNPH1 (heterogeneous nuclear ribonucleoprotein H1)

Set: Pexidartinib (hydrochloride)_BT-474
Pexidartinib (hydrochloride) perturbation in BT-474 cell line (Tahoe Therapeutics)
